# A549 AICAR 10UM 24H

Organism: Homo sapiens
Source: Enrichr library Sciplex Drug Perturbation Signatures 2025
Set type: genes differentially expressed after treatment with a drug or compound
Resource: https://jaspar.elixir.no/

Up-regulated or higher (499):
FBXO36, LRRC37A2, ANLN, POLN, TUBB6, PEG10, BBS4, SRBD1, RNPEPL1, RANBP10, POLE, RSL1D1, FIGN, EXOC2, RAB34, SETD5, TMF1, SLC7A11, C1D, HSPA8, TAF1, CYB561, LIN54, PRDX1, DHFR,
BLM, ARHGAP18, MARCHF7, SMC5, FTH1, MYO1B, WNT7B, COX6C, MED29, ITPRID2, COA1, S100A4, RSRC1, SLC9A2, ALDH1A1, RAI14, SRRM2, KCMF1, CHURC1, PTBP3, GANAB, AP1S3, DPY19L1, SEMA3C, CTBP2,
FOXJ3, PXDN, CGGBP1, S100A10, ASXL2, NEK6, EYA4, BCAR3, MAP1B, ROCK2, STAT1, AP2A2, GRB2, RPL27, ZC3HC1, TRIM37, NQO2, CD81, SMC6, ATXN10, SNW1, YTHDF2, NRCAM, NPPC, LRP11,
KPNB1, LARP1, CMIP, BID, TULP4, ADAM9, KIF21A, VPS72, RAD51B, PPP3CA, MAP4K3, KMT2B, ANKRD33B, FAAP24, CEACAM19, FOXRED2, AOPEP, RNF19A, CDK5RAP2, ZNF124, GOLIM4, CKAP5, GPRIN3, WASHC4, IRS1,
PLEKHA6, ARHGAP1, RPS8, MAML3, PKN2, HSPA5, SFPQ, E2F3, AGPS, LIMCH1, EHD2, CLASP2, FNBP4, SGO2, CDKL1, LGALS3BP, SLC31A1, TPX2, NETO2, RAD51C, URGCP, ALDH3A1, NDUFS5, EVL, MLLT3,
SNRPD2, WAPL, TASOR2, DENND1A, TIMM44, SLC2A1, RIPK2, ELOF1, PFKP, RPS4X, PNKD, WWC1, SPPL3, WDR62, HSDL2, GCNT2, RANBP2, RPS16, BICRAL, GMEB1, SLC6A6, RPS20, TRIP12, RPL3, NCOR2,
FLNA, NR3C1, CREB1, KANSL1, SSR2, PHGDH, FAT1, CFAP44, POLR2L, FAM13B, UBR2, KIF3B, CNDP2, LARP4B, AFAP1, XPO1, TMCC1, UCK2, MPRIP, LAMC1, DNAJC1, HLTF, DDHD1, CSGALNACT1, FTL,
ACVR1B, PTMA, MRTFB, DIAPH2, SOCS6, MYL6, TIMM50, IER3, TKT, SSRP1, H3-3B, AGPAT3, COTL1, FANCC, MBOAT2, POTEF, ZNF280D, SELENOI, LGR4, CANX, XIAP, MAP4, CTNNA1, MYO10, MED12,
MYOF, EPN2, RAD23B, CPLX2, CAVIN1, USP47, ARHGAP12, HSPA4, PIEZO1, NSD1, GRIN2B, RPL18, IGFBP6, DDX56, ASPHD1, MBNL2, SNX6, EGFR, KIF20B, GORASP2, EZH2, WDR35, SLC25A13, CCND1, PARD3,
MTA3, NBAS, FTO, MYH9, ERCC6, BRIP1, EIF4B, TMBIM6, RNASEH1, TMEM160, ATXN2, ZDHHC5, TNRC6B, ABCC1, DSPP, GALNT14, TNS3, TPR, MUC5AC, FAM120A, MSH2, EREG, HUWE1, BASP1, TMSB10,
EFR3A, KLHL5, ZFC3H1, BSG, CLN6, PITPNA, FBXL7, CLASP1, ACTN4, PUM1, RAB33B, TIMP2, DYNC1H1, ACOT11, RPL8, RTF1, PTPRJ, PTPN12, PREPL, RPL13A, BCLAF1, ERCC6L2, YME1L1, PKP4, XRCC5,
EIF4G2, VMP1, DDX46, KMT2E, PRKDC, ZNF710, SLC2A6, DNAJC7, UCHL5, PDXK, SH2D4A, SUPT16H, LASP1, ORAI2, SLC7A5, CHEK1, SLFN13, SDK2, ASAP1, CUL3, KRT8, CEP55, RPL7A, MYEOV, OS9,
BRWD1, DSG2, ZFP36L2, VIM, RPL14, FZR1, SOX9, DCTN1, ELMOD3, HELLS, GARRE1, EP400, LCORL, EPB41L4A, CCT6A, WBP2, XPO5, PPP4R3A, TBL1XR1, RNF213, TOP2A, HSPH1, MGST1, GPX2, EIF4E,
TNPO2, SFT2D2, OLA1, CDK8, EEF2, SERPINA2, IL1RAP, ANAPC11, DCBLD2, CELF1, HSP90AA1, BOD1L1, GNPDA1, PSMB5, TSEN2, LARGE1, MCPH1, CAPNS1, PRDX5, SPAG1, MUSK, ARID4B, MED13L, LMBR1, RPL37,
PSMA3, DNAJC21, CCND3, TOM1L1, EDF1, AP3B1, SLC35F3, LYPLA1, E2F6, ENAH, CEP85L, ENO1, PCSK6, EAPP, SAMD4B, PHF14, VCP, JAK1, ERC2, GALNT2, USP3, RABL6, SHROOM3, DAG1, EIF3I,
RPL32, EMP2, PRELID2, FTSJ3, ATP2B1, TUFM, RAB10, TMTC3, ANXA2, AFG2A, CLIP1, RPSA, S100A13, KIF18B, EMP3, TBC1D5, SPTBN1, CCNT1, TAOK1, TECPR1, SRGAP2, WWTR1, ANKRD11, SUFU, VPS29,
SCAMP2, LRIG1, CBX5, PRKD1, NAMPT, TRIM26, PELP1, ERCC8, QTMAN, LDLR, CLPX, TMEM123, EIF3E, PDIA6, VKORC1L1, IPMK, PKM, HSPG2, KIF15, ANO6, KLHL27, KRT7, PPA1, SLC3A2, KRT18,
ZNF623, TADA3, TGOLN2, SEC31A, SETD3, ERO1A, ANXA4, PDGFA, PRKCE, ZNF106, MRPS34, NPLOC4, UBL4A, VAV2, LMNB1, PDXDC1, CMTM4, TPI1, GART, SCD, SH3PXD2B, MAP7, PSMD2, SHLD2, TXNRD1,
YWHAB, PPP2R5E, BAZ1A, CNOT10, ILRUN, NR2F2, MRPS27, UBE2M, LRRC8A, KDM3B, PRC1, LPIN1, SHC1, LIMD1, SMYD3, RBM15, ADCY9, IRAK1, PDS5A, LY6E, YY1, MAP3K5, FUT8, MAVS, BAG3,
RNF103-CHMP3, CAMK2D, YWHAE, EPRS1, TOR1AIP2, ANKLE2, BRD8, NT5C2, HNRNPR, LAPTM4A, TMX2, GAPDH, ABHD12, IGF1R, PLCE1, CALM1, MGME1, CTSA, MPZ, LAMA5, UBTF, PA2G4, TGFBR2, AP2M1

Down-regulated or lower (498):
TAF1B, LRRK1, VPS54, MKLN1, LGALS12, HP1BP3, VPS13B, USP34, GBE1, MORF4L1, BLVRB, PRKRIP1, HECTD4, CUX1, SLC25A2, TANC1, CYP24A1, CTSL, SIPA1L3, GSR, FRYL, SETBP1, TSLIG1, DHX32, MPZL1,
CLIP2, ITGA3, ARHGEF28, DNMT3A, CLSTN1, FCGBP, MMAB, DOCK1, MYH10, ITGAV, RC3H2, PATJ, RIC8B, PRPF8, BCAS3, CPEB4, METAP2, MEGF9, MDM2, GPRC5A, IGF2BP3, NIPBL, FAM107B, B4GALT1, CREM,
CLMN, TUG1, DPP7, HACD3, CHD9, KPNA4, PSMB7, PDGFD, ZXDC, IGSF11, SMARCA1, LPP, YAP1, PDE8A, FGFR1, COL4A5, GPCPD1, PLEKHA7, PTK2, CHST11, ZCCHC7, FAM168B, NCAPD2, PLA2G4A, DIS3L2,
NPEPPS, KLF3, TNRC6A, TJP1, ECHDC1, FGA, ZNF565, GALNT11, RAB6A, MLPH, ST6GAL2, PCNX1, GABRB3, RBM39, PRKCSH, FANCM, VEZT, ZNF609, IGSF1, EML2, JUP, ROBO1, RNF34, KYNU, COL4A4,
FOXP1, UGP2, ATXN1, ALG13, TACC2, UBE3D, OPHN1, DGKH, SLC30A5, NSD2, VPS8, CNTN1, PTGR1, LITAF, MTMR12, ZFR, TMEM267, CAMKMT, SCFD1, MLEC, BRD3, TSG101, CDK6, STX8, COL4A6,
MUC5B, ERC1, PCNX2, PUM2, ANK3, ALCAM, TFPI, MLLT10, DOP1B, AKR1C1, MTUS1, RNF145, FNDC3B, PMM2, MINDY3, AGR2, GCLM, HNRNPUL1, ARHGAP32, TOGARAM1, CA12, PRKD2, SOS2, NDE1, SGCE,
TMEM41B, VCAN, MBD5, ZNF33B, RAB3GAP1, PLS1, ACVR1, TANC2, GALNT15, TAGLN2, EHBP1, HERC1, SQSTM1, P4HB, DPP8, TLK2, SFTPA2, FNDC3A, NTN4, BPTF, RABGAP1, HOMER2, CEMIP2, SLMAP, PDE7B,
CRTC3, RBM6, EPS8, N4BP2, RHEB, UBE2H, PPP6C, MCU, MACROD2, PKN1, PPP6R3, RALY, GRAMD1B, OSBPL9, EHMT1, PAPPA, ZBTB4, ELMO1, NLGN4Y, SNX14, NFIA, TP53BP2, DHRS3, C5, GPATCH8,
UACA, AP1G1, UBE2O, NUP214, RAPH1, CNOT4, CACNA1D, LRMDA, ZSWIM7, MICU1, ARIH1, ATP9B, MYO6, FBXW7, GPD2, ANKRD17, STXBP1, HNRNPC, AKR1B10, LINGO2, IQGAP2, ECI1, PBX1, SRGAP1, ADAM10,
LUC7L3, R3HDM2, PCDH9, GOLGB1, MGLL, CABIN1, NBEA, CTSB, SHANK2, SLC12A2, PSEN1, CCSER2, ATIC, GPR107, ZNF407, ALDH3A2, INO80D, FAM222B, SH3KBP1, MARCHF6, REPS1, DARS1, STAT3, CDIN1, PLEKHH2,
TBC1D8, EML4, ZBTB20, RPL12, PLEKHA5, GOLGA4, OST4, ABCC4, PARP4, TP63, DENND5B, NUBPL, ZFAND6, AGAP1, SND1, TNFRSF10B, SNX29, ANAPC1, LHFPL2, RFX2, SSH2, CTSD, TAF15, FAM168A, TCF12,
ABCC3, STRN3, SUCLG1, CATSPERB, YWHAQ, RNF149, ITSN2, SLC39A11, SPIDR, NUMB, TNKS2, AVPI1, KIFBP, COMMD1, TBCE, REEP5, PLPP1, RPS11, SYNJ2, TET3, GCC2, HMG20A, FOCAD, NUFIP2, RAP1B,
ZNF644, RNF130, IBTK, GMDS, CCDC91, IQGAP1, DAPK1, NDFIP1, SH3PXD2A, ASH1L, FHIT, ELOVL6, MBNL1, PER2, RPS6, SMG6, SYT1, GTF2IRD1, ASXL1, HGSNAT, SEPTIN6, APBB2, LRIF1, POU2F1, RPL30,
MAST4, PRKAA1, LAPTM4B, PBRM1, CNTNAP3B, RHOBTB1, CRK, NIPSNAP1, RAB1A, PPP4R1, AKAP13, ABHD3, PCGF6, CYRIB, GNAS, THSD7A, RHPN2, CXADR, ARF4, MYO1D, RERE, SF3B3, AUTS2, RBPMS, EFNA5,
GNAI1, PDE3A, EFL1, FDPS, TPM2, STX5, NUAK2, NUP98, TMEM248, TTC17, SLTM, ARPC2, AREG, GRAMD1A, BMPR2, EXOC6B, RPS6KA3, AKT3, MAPK6, NRG1, ST3GAL2, POLR1A, PDIA5, CPSF1, TM9SF3,
VSIG10, UBAP1, HNRNPL, FAF2, PRKN, HSPA9, SREBF2, GALNT1, TMEM65, KPNA3, BMPR1B, SLC25A21, AHNAK2, WWOX, BRAF, VTI1A, ARFGEF1, IFT88, LRBA, SPSB1, SLCO3A1, CP, NRP1, MTPN, CLU,
MVP, EPC2, TMED9, RAP1GAP2, TMEM97, AGO3, NEIL3, UVRAG, USP15, APP, CYP20A1, RNF43, ZNF652, ARHGEF3, LPGAT1, GLIS3, NRDE2, MOSMO, SHLD1, PICALM, FRMD3, RUFY1, PRKCA, NGLY1, AHNAK,
FYCO1, SIK3, UTRN, EGLN1, GLCE, CDK7, ABHD18, AKAP12, USP48, ZMYM4, CSTPP1, PROCR, UBE2E1, MFSD12, TM4SF20, DUSP16, GCFC2, USP36, FAM114A1, ITGB5, NFAT5, TMEM245, AMBRA1, TCF25, AVL9,
UBAC2, HECTD1, SOS1, CLINT1, WNK1, HINT1, RPS3, HIP1, ARL15, WASF2, CEP95, SMOC1, AFF1, SRPK2, ELF3, ITGB1, FADS2, NR4A2, MDFIC, PCNX4, GRN, BMERB1, PTPN3, SEZ6L2, IGFBP4,
DSCAM, PMEPA1, IFNAR1, UNKL, PPP2R2C, IGF2BP2, FGG, IREB2, SINHCAF, CACNA2D1, SEL1L, SLC38A9, SLC22A23, PLCB1, NCOA2, SRSF4, CEBPZOS, ARID2, DNM1, BLTP3B, KIAA1671, GLG1, SPAG9
